Organism: Homo sapiens
Source: Enrichr library LINCS L1000 Chem Pert
Set type: genes differentially expressed after treatment with a drug or compound
Resource: https://clue.io/

Up-regulated or higher (99):
SLPI BNIP3 SULT1A2 HMOX1 SULT1A1 SLC6A8 OSER1 SERPINH1 TRIM16 GARS1 AMDHD2 VEGFA CYP4F11 RRAGD SLC7A11 AVPI1 ABHD4 NQO1 CFD ALDH3A1 S100A8 GDF15 HSPA6 TMEM45A AKR1C2
CLIC5 TGFBI GSTA4 HTATIP2 AKR1B10 PAN2 SQSTM1 MLLT11 GOT1 SLC3A2 GOLGA8B AAK1 GADD45A AQP3 VAT1 DDIT3 SLC7A7 GPX2 PHGDH PPP1R15A ABCC3 HBEGF PDZK1IP1 IFNGR1 TCEAL9
HBB NUPR1 CTH HSPA13 ME1 UBR4 ISG20 COXFA4L2 UCHL1 AKR1C1 SLC38A6 ATF4 TSKU NEU1 RAP1GAP CEBPG KDM3A DDIT4 DNAJB4 DNAJB9 MAFG FOSL2 PIR ASNS XPOT
TXNRD1 F13A1 HOXB7 CSTA MAP1B ADM ABCB6 BEX4 MAP1LC3B AKR1C3 DUSP3 RBKS NFIL3 S100P IFRD1 GCLM GLRX PLIN2 GSTP1 RIT1 G6PD FOSL1 DMBT1 ABCG1

Down-regulated or lower (100):
- GLUL (glutamate-ammonia ligase)
- PAFAH1B3 (platelet activating factor acetylhydrolase 1b catalytic subunit 3)
- ENPP2 (ectonucleotide pyrophosphatase/phosphodiesterase 2)
- GPD1L (glycerol-3-phosphate dehydrogenase 1 like)
- CAV1 (caveolin 1)
- EBP (EBP cholestenol delta-isomerase)
- KANK1 (KN motif and ankyrin repeat domains 1)
- MLPH (melanophilin)
- NFKBIA (NFKB inhibitor alpha)
- PITPNC1 (phosphatidylinositol transfer protein cytoplasmic 1)
- HSPA8 (heat shock protein family A (Hsp70) member 8)
- ZWINT (ZW10 interacting kinetochore protein)
- TBC1D9 (TBC1 domain family member 9)
- VTCN1 (V-set domain containing T cell activation inhibitor 1)
- ENO1 (enolase 1)
- RGS13 (regulator of G protein signaling 13)
- RFTN1 (raftlin, lipid raft linker 1)
- SPDEF (SAM pointed domain containing ETS transcription factor)
- SOX4 (SRY-box transcription factor 4)
- DMD (dystrophin)
- DTL (denticleless E3 ubiquitin protein ligase adapter)
- PCNA (proliferating cell nuclear antigen)
- TOP2A (DNA topoisomerase II alpha)
- SFRP4 (secreted frizzled related protein 4)
- PTGER4 (prostaglandin E receptor 4)
- MAD2L1 (mitotic arrest deficient 2 like 1)
- NEK2 (NIMA related kinase 2)
- E2F8 (E2F transcription factor 8)
- DCPH1 (damage control phosphatase 1)
- BAMBI (BMP and activin membrane bound inhibitor)
- NR2F2 (nuclear receptor subfamily 2 group F member 2)
- LIG1 (DNA ligase 1)
- MYBL1 (MYB proto-oncogene like 1)
- THBS1 (thrombospondin 1)
- LOC100505650
- ORM1 (orosomucoid 1)
- MREG (melanoregulin)
- IFITM3 (interferon induced transmembrane protein 3)
- DUT (deoxyuridine triphosphatase)
- CDC25A (cell division cycle 25A)
- PCLAF (PCNA clamp associated factor)
- DDAH1 (dimethylarginine dimethylaminohydrolase 1)
- SCGB2A2 (secretoglobin family 2A member 2)
- IFITM2 (interferon induced transmembrane protein 2)
- TMEM50A (transmembrane protein 50A)
- CCNE2 (cyclin E2)
- PRKCD (protein kinase C delta)
- EFHD1 (EF-hand domain family member D1)
- NR2F1 (nuclear receptor subfamily 2 group F member 1)
- POLR2L (RNA polymerase II, I and III subunit L)
- CADM1 (cell adhesion molecule 1)
- TFPI2 (tissue factor pathway inhibitor 2)
- IRS1 (insulin receptor substrate 1)
- GSN (gelsolin)
- SLC37A4 (solute carrier family 37 member 4)
- ESR1 (estrogen receptor 1)
- LMNB1 (lamin B1)
- TYMS (thymidylate synthetase)
- BID (BH3 interacting domain death agonist)
- SMYD2 (SET and MYND domain containing 2)
- CCNA2 (cyclin A2)
- RBPMS (RNA binding protein, mRNA processing factor)
- HNRNPA0 (heterogeneous nuclear ribonucleoprotein A0)
- GPER1 (G protein-coupled estrogen receptor 1)
- TACC1 (transforming acidic coiled-coil containing protein 1)
- EGR3 (early growth response 3)
- KCNMA1 (potassium calcium-activated channel subfamily M alpha 1)
- EVL (Enah/Vasp-like)
- CDC42EP3 (CDC42 effector protein 3)
- MARCKS (myristoylated alanine rich protein kinase C substrate)
- ICMT (isoprenylcysteine carboxyl methyltransferase)
- PRSS23 (serine protease 23)
- ABCD3 (ATP binding cassette subfamily D member 3)
- FHL1 (four and a half LIM domains 1)
- DHFR (dihydrofolate reductase)
- SRSF7 (serine and arginine rich splicing factor 7)
- MARCKSL1 (MARCKS like 1)
- SORL1 (sortilin related receptor 1)
- CCNF (cyclin F)
- GINS2 (GINS complex subunit 2)
- IGFBP5 (insulin like growth factor binding protein 5)
- PRR15L (proline rich 15 like)
- SQLE (squalene epoxidase)
- TGFBR2 (transforming growth factor beta receptor 2)
- NBL1 (NBL1, DAN family BMP antagonist)
- TMPO (thymopoietin)
- RRM2 (ribonucleotide reductase regulatory subunit M2)
- LGALS3 (galectin 3)
- NHERF1 (NHERF family PDZ scaffold protein 1)
- SCGB1D2 (secretoglobin family 1D member 2)
- CXCL12 (C-X-C motif chemokine ligand 12)
- MELK (maternal embryonic leucine zipper kinase)
- GREB1 (growth regulating estrogen receptor binding 1)
- CDK1 (cyclin dependent kinase 1)
- LOXL1 (lysyl oxidase like 1)
- TUBA1A (tubulin alpha 1a)
- SCGB2A1 (secretoglobin family 2A member 1)
- IGFBP7 (insulin like growth factor binding protein 7)
- CRIP2 (cysteine rich protein 2)
- ALCAM (activated leukocyte cell adhesion molecule)

Gene list: LJP006 MCF7 24H-celastrol-1.11
